# SPIB

Organism: Homo sapiens
Source: Harmonizome dataset CM4AI KOLF21J CRISPRi Gene Perturbation Atlas
Set type: gene perturbation
Association: gene-gene perturbation associations by differential expression of gene A following perturbation of gene B
Measurement: gene expression by RNA-seq

Spi-B transcription factor (Spi-1/PU.1 related). The protein encoded by this gene is a transcriptional activator that binds to the PU-box (5'-GAGGAA-3') and acts as a lymphoid-specific enhancer. Four transcript variants encoding different isoforms have been found for this gene. [provided by RefSeq, Sep 2011] (NCBI Entrez Gene Database, 6689)

Increased expression (234):
SLA2, LRRC32, CA1, TMEM88, C11orf86, GH1, MAP1LC3C, KCNV1, GFRA3, CYP3A4, HORMAD2, SBSN, TLR5, LRRC74B, COX7A1, SERPINA11, HRG, STOML1, MEIS1, SLC17A3, PGBD4, TAFA3, TMC3, CAPSL, PDE6C,
FPR2, NTRK1, CLEC2A, SLC14A1, KRT23, SIX2, PGAM4, NANOS2, LAX1, SLC16A11, CELF3, FOLR1, HBZ, PCDHGB3, LRRC14B, RFPL3, OR2AJ1, KCNE1, COXFA4L2, DLX4, LONRF3, RFX6, PRDM16, TNIP3, ALPK2,
GYPB, HCRTR2, SH2D6, WT1, SIGLEC5, SCNN1G, SSTR5, CCL3L3, DIRAS2, EVPL, PRR20G, PNLIPRP1, VN1R2, ELOVL3, FIMP1, MLN, SMLR1, SLC2A2, OR52R1, MYEOV, PROP1, AVPR1A, OR10H1, EXOC1L, SYT15B,
LY6L, MAJIN, DNAAF6, CFAP157, CCN6, GGTA1, SQOR, ZNF705A, SYT15, TEX101, PTGDR2, DMP1, PRB3, CDX2, MYH15, CPNE6, SCARA5, SLC22A16, UROC1, ZIC4, TLR7, CNTN6, ASIC3, GDF6, LRRC72,
S100B, ARMS2, PIWIL3, KCNT1, C1QL2, P2RY2, GPAT2, IL12A, THTPA, BTNL2, AQP9, CXCR4, QNG1, CYSLTR1, KLHL41, COX6A2, CLDN34, NOG, CLIC5, SCGB1A1, HSPB9, TP53AIP1, PCDHGB4, PCDHGB2, CCL27,
KCNK4, ZSCAN4, DNTT, IL19, SLC22A24, ALDH3A1, ORM2, EFCC1, NOTCH2, SERPINB8, EOMES, DRC7, SLC36A2, CTSO, ZIM2, TMEM31, KLK15, C20orf144, ITGB6, MAGED4B, B4GALNT1, NTN5, CDH17, VAV1, RIIAD1,
ZNF679, LST1, CYP17A1, CHAT, NLRP6, PODN, ABHD16B, HOXB1, MS4A10, DCST2, NCKAP5, CHRDL2, IL17B, NKPD1, IFITM10, CLCF1, NUTM2A, POU3F2, CDCP2, GREM1, MAGEA12, RPS6KA6, FAM162B, GJB3, SH3BGR,
CEP290, TIPE3, FAM90A1, SYTL2, RNASEL, LSR, CACHD1, SAMD3, ZNF446, RMDN3, TMEM182, SULT1A1, PNPLA2, HSD17B7, MTAP, CCDC121, NSUN2, NPM2, TPPP, HOOK2, MMP19, GPR161, DDX47, NFYA, RPAP1,
WDR62, AGAP3, HEATR5B, ZNF311, GPR78, GPR179, FAM177B, PID1, VKORC1L1, SCRT2, ATXN7, ART4, MROH1, ARHGAP15, WNT4, RTBDN, ARHGEF38, ETNK1, PPIP5K1, KIFBP, HIPK2, HRH2, SORBS1, DBNDD1, VIL1,
NDUFAF2, ZNF609, PRIMPOL, C19orf25, SAMD14, GLI4, SEPTIN5, NAV1, TMEFF2

Decreased expression (110):
- TMEM190 (transmembrane protein 190)
- EQTN (equatorin)
- ADAM21 (ADAM metallopeptidase domain 21)
- CFAP53 (cilia and flagella associated protein 53)
- FOXJ1 (forkhead box J1)
- TOMM20L (translocase of outer mitochondrial membrane 20 like)
- PCP4L1 (Purkinje cell protein 4 like 1)
- TMEM272 (transmembrane protein 272)
- FLI1 (Fli-1 proto-oncogene, ETS transcription factor)
- DAO (D-amino acid oxidase)
- MEOX2 (mesenchyme homeobox 2)
- PDCD1 (programmed cell death 1)
- PADI1 (peptidyl arginine deiminase 1)
- PIWIL1 (piwi like RNA-mediated gene silencing 1)
- PRAM1 (PML-RARA regulated adaptor molecule 1)
- CD86 (CD86 molecule)
- CES3 (carboxylesterase 3)
- KCNMB1 (potassium calcium-activated channel subfamily M regulatory beta subunit 1)
- GCKR (glucokinase regulator)
- C6orf58 (chromosome 6 open reading frame 58)
- ACOT12 (acyl-CoA thioesterase 12)
- PON1 (paraoxonase 1)
- PRR22 (proline rich 22)
- GLUD2 (glutamate dehydrogenase 2)
- NKD2 (NKD inhibitor of Wnt signaling pathway 2)
- SLC6A1 (solute carrier family 6 member 1)
- FCN3 (ficolin 3)
- GCNT3 (glucosaminyl (N-acetyl) transferase 3, mucin type)
- LEKR1 (leucine, glutamate and lysine rich 1)
- MROH9 (maestro heat like repeat family member 9)
- UPK1B (uroplakin 1B)
- NHLH1 (nescient helix-loop-helix 1)
- ITGB7 (integrin subunit beta 7)
- PHF24 (PHD finger protein 24)
- IDI2 (isopentenyl-diphosphate delta isomerase 2)
- STYXL2 (serine/threonine/tyrosine interacting like 2)
- C11orf42 (chromosome 11 open reading frame 42)
- SMIM41 (small integral membrane protein 41)
- GUCY1A1 (guanylate cyclase 1 soluble subunit alpha 1)
- SH2D4B (SH2 domain containing 4B)
- IL21R (interleukin 21 receptor)
- STARD6 (StAR related lipid transfer domain containing 6)
- PKHD1L1 (PKHD1 like 1)
- VCX3B (variable charge X-linked 3B)
- CLRN1 (clarin 1)
- TRPC6 (transient receptor potential cation channel subfamily C member 6)
- COASY (Coenzyme A synthase)
- LAG3 (lymphocyte activating 3)
- PUS7L (pseudouridine synthase 7 like)
- LMOD1 (leiomodin 1)
- WIPF3 (WAS/WASL interacting protein family member 3)
- BASP1 (brain abundant membrane attached signal protein 1)
- RASL12 (RAS like family 12)
- MARS2 (methionyl-tRNA synthetase 2, mitochondrial)
- SNTA1 (syntrophin alpha 1)
- L2HGDH (L-2-hydroxyglutarate dehydrogenase)
- DLL3 (delta like canonical Notch ligand 3)
- ENDOD1 (endonuclease domain containing 1)
- TRIL (TLR4 interactor with leucine rich repeats)
- NHERF2 (NHERF family PDZ scaffold protein 2)
- CERK (ceramide kinase)
- CSP2 (CS pseudogene 2)
- FDX2 (ferredoxin 2)
- ZNF841 (zinc finger protein 841)
- DKK2 (dickkopf Wnt signaling pathway inhibitor 2)
- SACK1H (scaffolding CK1 anchoring protein H)
- TERF2IP (TERF2 interacting protein)
- VAV2 (vav guanine nucleotide exchange factor 2)
- ANP32B (acidic nuclear phosphoprotein 32 family member B)
- SYNE1 (spectrin repeat containing nuclear envelope protein 1)
- SNRPN (small nuclear ribonucleoprotein polypeptide N)
- TRMT61B (tRNA methyltransferase 61B)
- SET (SET nuclear proto-oncogene)
- KCTD8 (potassium channel tetramerization domain containing 8)
- LDB3 (LIM domain binding 3)
- PCDHB14 (protocadherin beta 14)
- RREB1 (ras responsive element binding protein 1)
- LAMA4 (laminin subunit alpha 4)
- CHPF (chondroitin polymerizing factor)
- TRIM28 (tripartite motif containing 28)
- SH3BGRL3 (SH3 domain binding glutamate rich protein like 3)
- EXOSC3 (exosome component 3)
- RMND5A (required for meiotic nuclear division 5 homolog A)
- NAPB (NSF attachment protein beta)
- HELZ (helicase with zinc finger)
- MRPL30 (mitochondrial ribosomal protein L30)
- SRF (serum response factor)
- SETDB2 (SET domain bifurcated histone lysine methyltransferase 2)
- RERG (RAS like estrogen regulated growth inhibitor)
- H4C6 (H4 clustered histone 6)
- DSCAML1 (DS cell adhesion molecule like 1)
- ARMC9 (armadillo repeat containing 9)
- C19orf12 (chromosome 19 open reading frame 12)
- MON2 (MON2 regulator of endosome-to-Golgi trafficking)
- DOP1A (DOP1 leucine zipper like protein A)
- CDC27 (cell division cycle 27)
- MED29 (mediator complex subunit 29)
- TCEAL3 (transcription elongation factor A like 3)
- CDKL4 (cyclin dependent kinase like 4)
- TTPAL (alpha tocopherol transfer protein like)
- AOC2 (amine oxidase copper containing 2)
- PRKACA (protein kinase cAMP-activated catalytic subunit alpha)
- HIGD1A (HIG1 hypoxia inducible domain family member 1A)
- TENM2 (teneurin transmembrane protein 2)
- ZBTB7C (zinc finger and BTB domain containing 7C)
- PTBP1 (polypyrimidine tract binding protein 1)
- TIMM17B (translocase of inner mitochondrial membrane 17B)
- PTPN3 (protein tyrosine phosphatase non-receptor type 3)
- SRSF2 (serine and arginine rich splicing factor 2)
- ZNF154 (zinc finger protein 154)
